Organism: Homo sapiens
Source: Enrichr library RummaGEO DrugPerturbations 2025
Set type: genes differentially expressed after treatment with a drug or compound
Resource: https://rummageo.com/

Up-regulated or higher (78):
AIRIM, ASPN, ATP2B3, BARHL1, CDK5R1, CGAS, CLDN15, CNOT4, COLEC11, CREBRF, CSNK1D, CSRNP2, DDIT4, DNAJB1, DNAJB4, DUSP12, DUSP2, EGLN2, EGR1, EGR3, ELFN2, ERRFI1, EXO5, FAM120AOS, FBXO24,
FOS, GDF15, HOXD3, HSPA1B, IER3, IRS4, KIAA0408, LIF, LRP12, LRRC4, MAFG, MAP3K14, MBD6, MCL1, MOAP1, MSL2, MXD1, MYC, NAALADL1, NFKBIZ, NFYB, OBI1, PGK2, PHLDA1, POTEC,
PPP1R15A, RAG2, RASSF1, RGMB, SEMA4C, SLC25A37, SLC30A1, SMIM33, SPRY2, TIPARP, TP53RK, TPPP3, USPL1, VMA12, WDR47, ZBTB11, ZFP36, ZFP36L1, ZFTA, ZNF12, ZNF14, ZNF160, ZNF189, ZNF212, ZNF250,
ZNF260, ZNF394, ZNF526

Down-regulated or lower (31):
- SH3BP5 (SH3 domain binding protein 5)
- SCD (stearoyl-CoA desaturase)
- DYDC2 (DPY30 domain containing 2)
- IFT70B (intraflagellar transport 70B)
- CCN2 (cellular communication network factor 2)
- LDHD (lactate dehydrogenase D)
- CRLF1 (cytokine receptor like factor 1)
- NCAPG2 (non-SMC condensin II complex subunit G2)
- FKBP1B (FKBP prolyl isomerase 1B)
- RABGEF1 (RAB guanine nucleotide exchange factor 1)
- ANXA7 (annexin A7)
- NUP107 (nucleoporin 107)
- ASTN2 (astrotactin 2)
- SBSN (suprabasin)
- PDE6G (phosphodiesterase 6G)
- PPP3CA (protein phosphatase 3 catalytic subunit alpha)
- SSX2IP (SSX family member 2 interacting protein)
- PDLIM1 (PDZ and LIM domain 1)
- ERICH1 (glutamate rich 1)
- RAP1B (RAP1B, member of RAS oncogene family)
- DDX46 (DEAD-box helicase 46)
- JAZF1 (JAZF zinc finger 1)
- DDX42 (DEAD-box helicase 42)
- NRDC (nardilysin convertase)
- TXNIP (thioredoxin interacting protein)
- SHISAL2B (shisa like 2B)
- A3GALT2 (alpha 1,3-galactosyltransferase 2)
- BEST4 (bestrophin 4)
- RAD23B (RAD23 nucleotide excision repair protein B)
- SGPP2 (sphingosine-1-phosphate phosphatase 2)
- MCF2 (MCF.2 cell line derived transforming sequence)

Set: GSE139540 3 V 1 MENADIONE HUMAN
Study: GSE139540
